Compound: cicloheximide
Species: Homo sapiens
Database: DSigDB
Evidence: expression signature from Connectivity Map microarrays

Down in HL60 cells (684):
ACVR2B, ADGRA3, ADM, ADORA2B, AFG2B, AGGF1, AGPAT5, AKAP1, AKT1, AMPD2, ANKRD27, AP1AR, AP2M1, APOL6, ARB2A, AREL1, ARHGAP32, ARHGEF10, ASB13, ATF5, ATP10A, ATP13A3, ATP2A2, ATP5F1C, ATRX,
B3GAT3, BAG2, BAHCC1, BATF3, BCAT1, BCL11A, BCL2, BDH1, BICD1, BICD2, BLTP2, BMAL2, BMPR1A, BNIP3, BNIP3L, BRD3OS, BRMS1, BRWD1, BYSL, C11orf21, C11orf71, C1orf216, C2CD2, C8orf60, CALU,
CAMKK2, CAMLG, CAMSAP1, CAMSAP2, CAMTA2, CAPN15, CAPRIN2, CASK, CBFA2T3, CBS, CBX5, CBX6, CCDC169-SOHLH2, CCDC85B, CCNA1, CCNE1, CCNE2, CCNI, CCPG1, CCZ1B, CD300A, CD44, CD46, CD9, CDC7,
CDK2, CDK4, CDT1, CENPI, CEP68, CEP83, CERK, CES2, CFDP1, CHAC1, CHPF2, CHST10, CHST12, CISH, CLCN4, CLIC4, CNPY2, COPA, CORO2A, COX20, CR1, CREBL2, CREBZF, CRTAP, CRY1,
CSK, CSNK1E, CTBP1, CTBP2, CTC-338M12.4, CTH, CYP51A1, DARS2, DCAF16, DCUN1D4, DDHD2, DDIT3, DDIT4, DDX11, DDX12P, DDX28, DEAF1, DERL1, DFFB, DIDO1, DIS3, DLG1, DNAAF4-CCPG1, DNAJA1, DNAJB1,
DNAJB9, DPY19L2P2, DROSHA, DSCC1, DUSP2, DUSP5, DYM, DZIP1, E2F1, EEF1E1, EEF2KMT, EFCAB14, EFR3A, EHBP1, EHBP1L1, EIF2S3, EIF3M, EIF4A1, EIF5, ELK4, ELP1, ENDOD1, ENO2, ENTPD1-AS1, ENTPD6,
ENTR1, ENTREP3, EP400, EPM2AIP1, EPRS1, ERO1A, EXOSC2, EXOSC4, EXPH5, FAAP100, FAM114A1, FAM20B, FAM86B1, FAM86B2, FAM86C1P, FAM86DP, FAM86FP, FANCA, FANCF, FAT1, FBXL4, FBXO16, FBXO41, FBXO9, FCHSD2,
FEN1, FHL1, FHOD1, FJX1, FLI1, FN1, FOSL1, FUT4, FYN, GALNT11, GATA2, GEMIN4, GET1, GFOD1, GGT1, GGT2P, GGTLC2, GLUL, GMCL1, GNE, GNL3L, GOLGA3, GOLGA8A, GOLGA8B, GOLM1,
GPBP1L1, GPR63, GRAMD4, GRB10, GRK6, GSN, GSTM1, GTF2H4, GTPBP3, HDAC4, HEG1, HELLS, HGF, HILPDA, HIRA, HK2, HMGA2, HMGCR, HMGCS1, HMOX2, HNRNPA0, HNRNPAB, HNRNPR, HPCAL1, HPS1,
HSPA13, HSPA1A, HSPA1B, HSPA8, ICMT, IDH1, IDI1, IFRD2, IFT25, IGF1R, IMP3, IMPA2, INHBE, INSIG1, INSIG2, IPO5, IRF8, ITGA4, IVNS1ABP, JAG2, JPT2, JRK, KANK2, KATNB1, KATNBL1,
KBTBD11, KCNAB2, KCTD12, KCTD15, KIAA0485, KIAA0930, KIF1B, KIF21B, KIF5B, KLF11, KLHL23, KNOP1, LAPTM4B, LARP1, LAT2, LDLR, LGR4, LINC00342, LOC100127972, LOC101060429, LOC101060521, LOC155060, LOC642846, LONRF1, LPCAT4,
LPGAT1, LRFN4, LRP3, LRP8, LRRD1, LYST, MACIR, MAN1A2, MAN1C1, MANEA, MAP4K5, MAPKAP1, MARCHF8, MARS1, MAT2A, MATK, MBTPS1, MCM3AP, MCM3AP-AS1, MCM4, MCRS1, METTL1, METTL13, METTL3, METTL4,
MEX3D, MFHAS1, MGAT4B, MGAT5, MICAL2, MIEF1, MIIP, MIR612, MLH3, MNT, MOCOS, MORC2, MPHOSPH9, MPRIP, MPST, MRS2, MRTO4, MSH6, MSMO1, MSTO1, MSTO2P, MTCL2, MTFR1, MTHFD2, MTIF2,
MUM1, MYC, MYO10, MYO19, MYO9A, N4BP2L1, NAA40, NDC1, NDRG1, NDST2, NEAT1, NETO2, NFATC2IP, NFATC3, NFE2L3, NGLY1, NIPA2, NKAPD1, NOD1, NOLC1, NOP16, NOTCH2, NR1D2, NR1H2, NR2F6,
NRAS, NSD2, NSDHL, NSMF, NT5DC3, NT5M, NTAN1, NTAQ1, NTSR1, NUP210, NUP54, OGT, ORAI2, OSBPL3, OXLD1, P2RX7, P2RY2, PABPC4, PAGR1, PALB2, PAM, PANK3, PASK, PATZ1, PAXIP1,
PCGF2, PCIF1, PCYOX1L, PCYT2, PDCD11, PDCD2, PDCD6, PDE4A, PDE8A, PDIA5, PDZD8, PGAP1, PGP, PGRMC2, PHGDH, PHLPP2, PHOSPHO2-KLHL23, PHTF1, PIAS2, PIEZO1, PIH1D1, PIK3CB, PJA1, PKD1, PKD1P1,
PKNOX1, PKP4, PLAGL1, PLEKHO1, PLIN2, PLOD2, PLXNA1, PNMA1, POGK, POLQ, POLR1C, POLR1D, POLR1E, POLR1G, POLR3E, POLR3G, POP1, PPAN, PPAN-P2RY11, PPAT, PPIP5K2, PPP6R1, PRDM13, PRKAR2B, PRKD3,
PRKX, PRKY, PRMT2, PROSER1, PRPS2, PRR5, PRRC2A, PRRC2B, PSAP, PSAT1, PTCH1, PTGER4, PUS1, PWARSN, PWP2, QKI, RAB22A, RAB40B, RAB4A, RABEP1, RACK1, RAD17, RAD54B, RAD54L, RAF1,
RALGDS, RASA4, RASA4B, RASSF7, RBBP8, RBFOX2, RBM12, RCL1, RECQL4, RET, RETREG2, REXO4, RFTN1, RFX5, RGS16, RHOBTB2, RHOBTB3, RIPOR1, RMND5A, RNASEH2B, RNF144A, RNF41, RNF44, RPL10, RPL17,
RPL17-C18orf32, RPL23, RPL28, RPL31, RPL37A, RPP40, RPS14, RPS6KA2, RRAGD, RRP1B, RRP7A, RRP7BP, RRS1, RUFY3, SACS, SBF1, SC5D, SCAMP1, SCD, SCML1, SCO2, SDHAF1, SEMA4D, SENP3, SENP3-EIF4A1,
SFI1, SFMBT1, SGF29, SHLD2, SINHCAF, SKIC3, SKP2, SLC16A1, SLC19A1, SLC19A2, SLC1A4, SLC1A5, SLC20A1, SLC25A15, SLC25A22, SLC25A37, SLC25A6, SLC29A1, SLC29A2, SLC2A1, SLC2A14, SLC2A3, SLC2A5, SLC35E1, SLC35H1,
SLC37A4, SLC38A1, SLC39A14, SLC39A6, SLC39A8, SLC43A3, SLC4A2, SLC5A3, SLC6A8, SLC7A1, SLC7A11, SLC7A5, SLC7A6, SLC9D1, SLCO4A1, SLF2, SMCO4, SMURF2, SND1-IT1, SNHG3, SNORA21, SNORA48, SNORA67, SNORA70, SNORA73A,
SNORD10, SNORD107, SNORD115-13, SNORD115-26, SNORD115-7, SNORD116-28, SNORD14C, SNORD14D, SNORD58A, SNORD58B, SNORD58C, SNORD95, SNORD96A, SNRPN, SNURF, SOHLH2, SOX4, SPHAR, SPP1, SPSB3, SQLE, SREBF2, SRF, SRSF1, SS18L1,
SSBP1, SSX2IP, ST6GAL1, STARD7, STAT6, STC2, STX2, STXBP1, SUN1, SYNE3, TAF4B, TAF9B, TASOR2, TBC1D22A, TBC1D30, TBC1D4, TBC1D9, TBCCD1, TBL1X, TBL1XR1, TCF12, TCF4, TERT, TFDP1, TGIF2,
THAP11, TLCD3A, TMC6, TMEM106C, TMEM120B, TMEM158, TMEM186, TMEM268, TMEM43, TMEM63A, TMEM97, TNF, TNFAIP1, TNNT1, TNS1, TOMM20, TPST2, TRAK1, TRAK2, TRAM1, TRAM2, TRIB3, TRIM14, TRIM27, TRIM36,
TRIM37, TRIM66, TRIP10, TRMT2B, TSEN2, TSN, TSPOAP1, TTC3, TTC3P1, TUBB, TWNK, TXLNG, TYMS, UAP1, UBE2G2, UBE2I, UBE2J1, UBE3B, UBE3C, UBE4B, UBL3, UBL4A, UNC13B, UNG, URB2,
URI1, USP21, USP22, USP36, USP46, USP9X, VDAC1, VDAC3, VEGFA, VIM, VLDLR, VPS13A, WASHC5, WDCP, WDR5B, WDR74, WIPI2, WSB2, WT1-AS, WWC1, XBP1, ZBED4, ZBTB44, ZC3HAV1, ZDHHC14,
ZMAT3, ZNF202, ZNF248, ZNF37A, ZNF395, ZNF589, ZNF667, ZNF692, ZNF74

Up in HL60 cells (485):
ABITRAM, ABO, ABRAXAS2, ACP2, ACTG1P4, ADAMTS2, ADAMTS5, ADCY8, ADRA1D, AFDN, AFG2B, AFTPH, AGFG1, AHR, AKAP13, AKAP5, ALAD, ALKBH1, AMY1A, AMY1B, AMY1C, AMY2A, AMY2B, ANAPC10, AP3S2,
APOB, APPBP2, AREG, ARFGAP2, ARHGAP25, ARHGEF3, ARID3B, ARID4A, ARID5B, ARK2N, ARL4C, ARMH3, ARPIN-AP3S2, ATAD2B, ATF7IP, ATP6V1B2, AURKA, AVPI1, AZGP1, BAZ2B, BBS1, BBS10, BBS4, BCL2L1, BCL3,
BCL6, BDNF, BET1, BIRC3, BLZF1, BNIP1, BPTF, BRAP, BTG2, C1orf50, CACNA1G, CASC3, CASP1, CASP9, CC2D1A, CCL20, CCR1, CD101, CD244, CD84, CD86, CDC40, CDH6, CDK17, CDKN2A,
CDKN2AIP, CEACAM7, CIAPIN1, CLEC2B, CLN5, COL4A2, COQ2, CPN2, CPT2, CRCP, CREBBP, CREM, CRYBB2, CRYBB2P1, CTSK, CXCR2, CXCR3, CYP1B1, DAAM1, DACH1, DCP1A, DDX52, DDX6, DKK2, DLX6,
DMP1, DNAJB12, DOP1A, DSPP, DUSP10, DUSP4, DUSP6, DYNC2LI1, DZIP3, EAPP, EBF2, EDN3, EEA1, EGFL8, EGR2, EGR3, ENPP2, EP300, EPB41L3, ERCC4, ETS2, FABP7, FAF2, FBXO28, FCAR,
FCGR2A, FILIP1L, FIP1L1, FLT3LG, FOS, FRMD4B, FUCA1, FYB1, GABARAPL1, GABARAPL3, GABBR2, GADD45A, GADD45B, GBP2, GCC2, GIMAP6, GLIPR1, GNG11, GORASP1, GPN2, GPR18, GPR183, GPR65, GRM8, H1-10,
H1-2, H1-6, H2AC11, H2AC12, H2AC13, H2AC14, H2AC15, H2AC16, H2AC17, H2AC18, H2AC19, H2AC25, H2AC4, H2AC6, H2AC7, H2AC8, H2BC10, H2BC11, H2BC12, H2BC12L, H2BC21, H2BC4, H2BC5, H2BC6, H2BC7,
H2BC8, H2BC9, H3-3A, H3-3B, H3C1, H3C10, H3C11, H3C12, H3C2, H3C3, H3C4, H3C6, H3C7, H3C8, HBEGF, HBP1, HCFC2, HIVEP1, HIVEP2, HLX, HMGB1P17, HMGCL, HOXA5, HOXD10, HRH1,
HUS1, ID2, ID2B, ID3, IER3, IER5, IFIH1, IFT74, IGSF6, IL10RA, IL1B, IL1RN, IL24, ING3, INTS6, IP6K1, IPCEF1, IRF2, JUN, KCND3, KCTD5, KDM5A, KDM5B, KDM6A, KIF11,
KIF18A, KIF1C, KIF20A, KIF2C, KLF10, KLF4, KMO, KRCC1, KRT10, KYNU, LAMB1, LAMB4, LARGE1, LAX1, LCP2, LILRB2, LILRP2, LMF1, LOC100129924, LOC100630923, LOC57399, LOC728392, LPAR1, LPXN, LRTM1,
LSM1, MAB21L2, MAGI2, MAP1A, MAP9, MARCHF7, MCL1, MED27, MEP1B, MINDY1, MIR4738, MNAT1, MOSPD1, MR1, MT1E, MT1F, MT1G, MT1H, MT1HL1, MT1P3, MT1X, MT2A, MTERF1, MTF1, MTMR6,
MUC5B, MYD88, MYO5C, MYOF, N4BP2L2, NAG18, NCALD, NEUROG2, NF2, NFAT5, NFE2L2, NFKB2, NFKBIA, NFKBIE, NR4A2, NR4A3, NRG1, NRP2, NUBP1, NUMB, OAS1, OMD, ORC5, PADI4, PAX8,
PBOV1, PBRM1, PCLO, PCP4, PDAP1, PDE4B, PDE6C, PDX1, PEX12, PEX13, PEX3, PGS1, PHF2, PHIP, PHLDA1, PKD2L2, PLA2G4A, PLCB4, PLCL2, PLSCR1, POLH, PPCS, PPM1D, PPP1R12A, PPP1R15A,
PPP3CC, PPT2, PPT2-EGFL8, PRB1, PRKAB1, PRKACB, PRKRIP1, PSPC1, PTGER3, PTPN22, PTPRC, PTX3, RAB11FIP1, RAB8B, RAE1, RASSF1, RBM14-RBM4, RBM23, RBM4, RBM47, RBM48, RBPMS, REL, RELB, RGS2,
RHOH, RIN3, RIT1, RNASE6, RNF111, RNF114, RNF146, RPL21, RPL21P28, RPRD2, RSRC2, SAMSN1, SAR1B, SASH3, SAXO6, SCT, SCYL3, SEC23IP, SEC62, SEPTIN4, SERPINB2, SETD2, SGCD, SGK1, SIDT1,
SIGLEC7, SIK3, SIPA1L1, SIRT1, SIX3, SLA, SLC11A1, SLC25A20, SLC2A6, SLC30A1, SLC31A2, SLC35E3, SLC9A8, SMARCE1P2, SMIM7, SMOX, SNAPC1, SNORA27, SNORD102, SP100, SPAG8, SPANXB1, SPATA1, SPRY4, SPTLC3,
SSX1, ST20, STAM2, STAP1, STK17B, STK38L, STX18, STX1A, SYNJ1, SYT11, TACO1, TAF13, TAF1A, TAP1, TECPR2, TF, TFAP2A, TFAP2B, TFEC, THADA, THAP10, THBS1, TIGAR, TIGD6, TIPARP,
TJP3, TLK2, TLR6, TMEM242, TNFAIP3, TNFAIP6, TNFSF10, TNP2, TP53BP1, TRAF3IP2, TRAF3IP3, TRAPPC11, TREM1, TRIM22, TRIM33, TRIM38, TRIM68, TRMT1L, TRO, TRPC7, TSC22D2, TXNIP, TXNL4B, UBAP1, UBE2H,
UPF1, UPF2, USP15, UTP14A, VAMP4, VNN1, VPS13B, WDR26, WDR7, WWP2, XRCC4, XYLB, YTHDC1, ZC2HC1A, ZC3H7B, ZCCHC10, ZFYVE16, ZMYM5, ZNF184, ZNF211, ZNF230, ZNF254, ZNF280D, ZNF281, ZNF329,
ZNF35, ZNF385D, ZNF415, ZNF440, ZNF79, ZNF81, ZRSR2, ZSCAN12, ZXDC, ZZEF1

Down in MCF7 cells (141):
WSB2, SKP2, TBC1D16, MCRS1, ADGRA3, MEGF9, GPBP1L1, NCK2, FAM30A, WIPI2, NETO2, HSPA2, USP46, TTC3, CCNG1, MREG, SLC35E2A, EGR3, OSER1, RAP2A, DICER1, FBXO9, HOMER2, SNRNP70, SLC7A11,
SNRNP35, AGPAT5, EFCAB14, XBP1, URI1, PTP4A2, TATDN2, ZC3HAV1, CDKN2C, RPL37A, CNPY2, PRKX, CAMKK2, HPS1, UBE3B, FEN1, TRAK2, TFRC, MCM3AP-AS1, DNAJB1, TMEM187, CHPF2, CDK19, SLC39A8, TTC3P1,
DKK1, PRDM4, ITGB1BP1, RAB22A, MICAL2, FAM20B, MTIF2, CTBP1, MAN1A2, EIF5, GPR137B, CANT1, AP2M1, AGAP1, PDZK1, BRD3OS, UNKL, MXI1, TUBB, EEIG1, HSPA8, MCAM, AREL1, LDLR, MRS2,
HSPA1B, GET1, STARD7, E2F6, TBL1X, ZMAT3, RALGDS, RNF44, MBTPS1, RAF1, ERCC6L, PDCD2, HSPA1A, PRMT2, HNRNPA0, CNOT6, OLFM1, UBL3, SACS, SLC35E2B, ZNF32, CSK, MGAT4B, DROSHA, AGGF1,
PSPH, TMEM243, SNN, ELP1, ASB13, SHLD2, INSIG1, SMURF2, UBE4B, PLEKHO1, CCNI, FUT8, SNORD14C, BAG3, TNFRSF21, SLC5A3, SNORD14D, SLC38A2, SAR1A, BRINP3, RPL31, PIK3R1, ROBO1, C1orf174, ARB2A,
PRKY, CUL5, PCGF3, PRRC2A, ENTREP3, OAZ2, DNAJA1, USP21, CREBZF, APBB2, MPPED2, MAT2A, KIF5B, SLC37A4, MGAT5, PHTF1

Up in MCF7 cells (353):
ABITRAM, ACVR2A, ADM, AKIP1, AKIRIN1, ALKBH1, ALMS1, AMOTL2, ANKHD1, ANKHD1-EIF4EBP3, ARHGAP29, ARID4A, ARID5B, ARK2N, ATAD2B, ATF3, ATF7IP, ATXN2, ATXN7, BAZ2B, BCL3, BCOR, BHLHE40, BRAP, BRWD1,
BTN2A1, C10orf88, C1orf50, C2CD2L, CBX4, CCN1, CCP110, CD55, CDK17, CDK20, CDKN2AIP, CDKN2D, CEBPD, CEP192, CHD9, CHST11, CISH, CLDN9, CLK4, COQ10B, CRISPLD2, CYP1A1, CYP1B1, DBP, DCAF10,
DDI2, DENND4C, DHRS3, DLX2, DMXL2, DNAJC6, DOP1A, DUSP1, E2F8, EFEMP1, EFNA1, EFNB2, EGR1, ELF3, ENC1, EPHA2, EPHA4, EPHB3, ERCC4, ESRP2, FBXL5, FBXO28, FERRY3, FGD6, FGFR3,
FLRT3, FNBP4, FOXD1, FOXO1, FOXO3, FOXO3B, FSTL3, GADD45A, GADD45B, GATA6, GATAD1, GGNBP2, GOSR1, GPN2, GRHL2, H1-0, H1-10, H1-2, H1-3, H2AC11, H2AC12, H2AC13, H2AC14, H2AC15, H2AC16,
H2AC17, H2AC18, H2AC19, H2AC25, H2AC4, H2AC6, H2AC7, H2AC8, H2AJ, H2BC10, H2BC11, H2BC12, H2BC12L, H2BC17, H2BC21, H2BC4, H2BC5, H2BC6, H2BC7, H2BC8, H2BC9, H3C1, H3C10, H3C11, H3C12,
H3C2, H3C3, H3C4, H3C6, H3C7, H3C8, H4C1, H4C11, H4C12, H4C13, H4C14, H4C15, H4C16, H4C2, H4C3, H4C4, H4C5, H4C6, H4C8, H4C9, HCFC2, HECTD4, HERC1, HES1, HIVEP2,
HMG20A, HOXC13, HOXC6, ICAM1, ID1, ID2, ID2B, ID3, IER2, IER5, IFNGR1, IL6, INTS6, IRF1, ITGAM, JUN, JUNB, KCTD5, KDM5B, KDM6A, KIAA0513, KIAA0753, KIF13B, KLF10, KLF6,
KLHL20, LDAH, LGALS8, LIMA1, LINS1, LOC100630923, LOC101060181, LSG1, LTB, MAFB, MAFF, MAP3K14, MAP7D1, MAU2, MCL1, MEIS1, MMD, MOK, MT1F, MT1H, MT1HL1, MT1X, MT2A, MYBL1, NAT9,
NCALD, NEDD9, NFE2L2, NFKB2, NFKBIA, NFKBIE, NKX3-1, NR3C1, NUAK1, NUAK2, OGA, OR2B6, OVOL2, PATZ1, PER2, PEX13, PEX16, PFKFB3, PHF2, PHLDA1, PHLPP2, PI4K2A, PIEZO1, PIK3R3, PJA2,
PLAU, PLEKHA5, PLEKHF2, PLPP3, PNRC1, PPL, PPM1E, PPP1R12A, PPP1R15A, PRKAB1, PRKRIP1, PSME4, PSPC1, PTCH1, RABGGTB, RASSF1, RCAN1, RCOR3, REL, RELB, RGPD3, RGPD4, RGPD5, RGPD6, RGPD8,
RHBDF1, RIGI, RIOK2, RIOK3, RIPK4, RND1, RNF113A, RRN3, RRN3P1, RRN3P2, RSF1, RYBP, SAMD4A, SART3, SCAF8, SCYL3, SERTAD2, SERTAD3, SIDT1, SIRT1, SLC16A6, SLC19A2, SLC22A4, SLC2A6, SLC30A1,
SLC35F2, SLC9A8, SMAD6, SMG9, SMURF1, SNAPC1, SNORD45A, SNORD45B, SNORD45C, SOCS2, SOX4, SOX9, SPAG1, SPG11, SPRY4, SRCAP, SSBP2, ST3GAL1, STRN3, SYNGR3, SYNJ1, TAF1A, TAP1, TCF7L2, TCHH,
TENT5A, TERF2IP, TFAP2A, TFAP2C, TGFA, TGFB2, TIPARP, TJP3, TLK2, TMF1, TNFAIP2, TNFAIP3, TNFRSF12A, TNS3, TOB2, TPRA1, TRAPPC14, TRIB1, TRMT1L, TSC22D1, TSC22D2, TSC22D3, TUFT1, TXNIP, TXNL4B,
UBR5, UPF3B, URB1, USP15, UVRAG, VAMP4, VCPKMT, VIPR1, VPS13B, WBP4, WDR26, WDR47, WDR5B, YRDC, YTHDC1, ZBTB11, ZFP36, ZMYM5, ZNF184, ZNF329, ZNF44, ZNF571, ZNF654, ZNF750, ZNF764,
ZNHIT6, ZXDC, ZZEF1

Down in PC3 cells (247):
ADGRA3, AGAP1, AGGF1, AGPAT5, ALAS1, ANKRD10, ANKRD36B, APAF1, APPL1, ARB2A, AREL1, ATP2B4, B3GNT2, BAG3, BBX, BCL7A, BCR, BICD2, BMPR1A, BNIP3L, BTN3A2, BTN3A3, C1orf174, C1orf216, C6orf62,
CAMKK2, CAMSAP1, CANT1, CBR3, CBX5, CCNA2, CCNE2, CCNI, CD302, CDH11, CDK19, CDKN2C, CEBPG, CERK, CHPF2, CHRM3, CHST15, CLCN4, CNPY2, COL6A3, CSK, CSNK1G2, CTBP1, CUL5, DAG1,
DNAJB1, DTX4, EDEM1, EFCAB14, EFNA4, EIF2AK2, EIF5, ELP1, EOLA1, EOLA2, EPHB6, ERCC6L, FAM171A1, FAM20B, FBN2, FBXO9, FBXW2, FEN1, FUT8, FZD4, GAS2L1, GET1, GFOD1, GJB3, GOLIM4,
GPR161, GUCY1A1, GUSBP3, GUSBP9, HELLS, HEY1, HILPDA, HIPK2, HIRA, HK2, HNRNPA0, HOXA10, HSPA1A, HSPA1B, HSPA2, HSPA8, INHBB, INSIG1, IQSEC1, ITGB1BP1, ITPKB, KCNG1, KIF5B, KIFC1, KLF11,
KLHL23, KRAS, LAMP2, LARP6, LDLR, LGR4, LHX2, LMNB1, LOC100653061, LPCAT1, LPGAT1, LRP8, LY75-CD302, LYN, MACIR, MAN1A2, MAP3K11, MARCHF8, MARK3, MBTPS1, MCAM, MEGF9, MGAT4B, MGAT5, MICAL2,
MIEF1, MORC2, MREG, MRS2, MTIF2, MTMR4, NACC2, NAGA, NETO2, NID1, NOTCH2, NR2F6, NREP, OAZ2, P2RY2, PAGR1, PANK3, PANX1, PCGF3, PDCD2, PDGFA, PDXK, PDZD2, PDZD8, PHOSPHO2-KLHL23,
PHTF1, PHTF2, PIK3C2B, PIK3CB, PLXNA1, PPM1F, PPP3R1, PRAME, PRKCA, PRKX, PRKY, PRMT2, PRRC2A, PSD3, PSPH, PTP4A2, PTPRF, RAB22A, RAB40B, RAB4A, RAD54B, RALGDS, RAP2A, RCC1, RFX5,
RNASE4, RNF44, ROBO1, SAP30L, SCD, SEMA3F, SGMS1, SHLD2, SIAH2, SIX2, SKP2, SLC23A2, SLC25A36, SLC35E2A, SLC35E2B, SLC37A4, SLC38A1, SLC39A8, SLC5A3, SLC7A11, SMURF2, SNHG14, SNN, SNORD107, SNORD115-13,
SNORD115-26, SNORD115-7, SNORD116-28, SNORD14C, SNORD14D, SNRPN, SORL1, SPAST, SPATS2L, SPHAR, SQLE, STARD7, STN1, TATDN2, TBC1D16, TBC1D9, TBL1X, TENT4A, THAP11, THOC5, TMEM243, TNFRSF1A, TNFRSF21, TNPO1, TRAK2,
TRIB2, TRIB3, TRIM2, TRIM27, TRMT2B, TTC3, TTC3P1, UBL3, UBL4A, UNC119B, URI1, USP46, WWTR1, ZBTB18, ZC3HAV1, ZDHHC7, ZFP64, ZMAT3, ZNF106, ZNF318, ZNF395, ZNF652

Up in PC3 cells (378):
ABTB2, ACKR3, ACVR2A, ADAMTS1, ADM, ADORA2B, ADPRM, AHR, AKAP12, AKIP1, ALKBH1, AMIGO2, AMOTL2, AREG, ARFGAP2, ARG2, ARID4A, ARID5B, ARL14, ARL4A, ARL4C, ATAD2B, ATF3, ATF4, ATXN2,
AVPI1, BACH1, BAMBI, BAZ2B, BCL10, BCL3, BCL6, BDNF, BIRC3, BNIP1, BRAP, BTG1, C10orf88, C11orf71, C1orf116, C3orf52, CBLB, CCN1, CCN2, CCNL1, CCNT2, CD55, CDC37L1, CDC42EP3, CDK17,
CDKN1A, CDKN2AIP, CEBPB, CEBPD, CHTOP, CITED2, CLCF1, CLDN1, CLK1, CLK3, CLK4, COMMD3, CPA4, CREB5, CSGALNACT1, CTH, CXCL2, CXCL3, CXCL8, CYP1A1, CYP1B1, CYTH1, DAPK3, DDX10, DHRS2,
DIO2, DLX2, DMBT1, DNAJC12, DNMBP, DUSP1, DUSP10, EDN1, EFNA1, EGR2, ELF1, ELL2, ENC1, ERCC6, ETS2, FAM110B, FBXL12, FBXL5, FBXO28, FCMR, FERMT2, FGD6, FLRT3, FOSL2, FOXO1,
FOXO3, FOXO3B, FSTL3, GAD1, GADD45A, GADD45B, GATA3, GATA6, GDF15, GEM, GLIPR1, GMEB2, GOLGA4, GOSR2, GPN2, GPR87, GPRC5A, GTF2B, H1-0, H1-10, H1-2, H1-6, H2AC11, H2AC12, H2AC13,
H2AC14, H2AC15, H2AC16, H2AC17, H2AC18, H2AC19, H2AC25, H2AC4, H2AC6, H2AC7, H2AC8, H2BC10, H2BC11, H2BC12, H2BC12L, H2BC21, H2BC4, H2BC5, H2BC6, H2BC7, H2BC8, H2BC9, H3C1, H3C10, H3C11,
H3C12, H3C2, H3C3, H3C4, H3C6, H3C7, H3C8, H4C1, H4C11, H4C12, H4C13, H4C14, H4C15, H4C16, H4C2, H4C3, H4C4, H4C5, H4C6, H4C8, H4C9, HAS2, HBEGF, HDAC9, HIVEP1,
HRH1, ID2, ID3, IER3, IFIT2, IL11, IL1B, IL24, IL33R, IL6, IL6R, IL7R, ING3, INHBA, INTS6, JAG1, JARID2, JUN, JUNB, JUND, KDM5B, KDM6A, KIF18A, KLF10, KLF4,
KLF5, KLF6, KMO, LAMB3, LIF, LIMA1, LINS1, LOC100630923, LOC101060181, LOC401317, LYST, MAFF, MAP3K14, MAP7, MARCHF7, MAST4, MAU2, MCL1, MIR637, MITF, MT1E, MT1F, MT1H, MT1M, MT1X,
MUL1, MYC, NAMPT, NBR1, NCALD, NEDD4L, NEDD9, NFE2L2, NFIL3, NFKBIA, NFKBIE, NFYB, NLE1, NMD3, NR1D1, NR1D2, NR3C1, NRIP1, NUAK2, NUFIP1, NXF1, OASL, OGA, OGT, OSBP,
PALLD, PARP16, PAWR, PDE1C, PDE4B, PER1, PEX12, PEX13, PHLDA1, PIM1, PLA2G4A, PLAU, PLK2, PLPP3, PMAIP1, POLR3D, PPFIBP1, PPP1R10, PPP1R15A, PPP4R3B, PPRC1, PRKAB1, PRKRIP1, PSME4, PSPC1,
PTGER4, PTGS2, PTHLH, PUM3, PVR, RAP1GAP2, RASSF1, RBM48, RBM5, RBM7, RCAN1, REL, RELB, RGS2, RGS7, RHOB, RIOK2, RIOK3, RIPK4, RND1, RND3, ROR1, RRP12, RRP8, RSRC2,
RYBP, SAMD4A, SCAF8, SCG5, SCYL3, SEMA3C, SFPQ, SGK1, SIK1, SIK3, SIRT1, SLC19A2, SLC30A1, SLC3A2, SLC4A7, SMG9, SMOX, SNAI2, SNAPC1, SNIP1, SNRK, SOCS2, SOX4, SPRY2, SQSTM1,
ST6GALNAC5, STARD13, STC2, STK17B, STRN3, STYK1, SYNE1, SYNJ1, TBX3, TENT5A, TFAP2A, TGFB2, TGIF1, THBS1, THRA, TIPARP, TLE4, TMEM131L, TNFAIP3, TNFRSF10B, TNFRSF12A, TOE1, TRIM58, TRIO, TSC22D1,
TSC22D2, TTC17, TTPAL, TUFT1, TXNIP, UBE2H, UGCG, URB1, USP15, USP36, UTP25, VCPKMT, WBP4, WDR73, YJU2B, YRDC, YTHDC1, ZBTB10, ZBTB48, ZFP36, ZFP36L1, ZMYM5, ZNF134, ZNF274, ZNF44,
ZNF586, ZNF764, ZNHIT6
